Organism: Homo sapiens
Source: Harmonizome dataset LINCS L1000 CMAP Signatures of Differentially Expressed Genes for Small Molecules
Set type: small molecule perturbation
Association: gene-small molecule associations by differential expression of gene following small molecule perturbation
Measurement: gene expression by L1000 assay

Increased expression (173):
PFKP, TFF1, NEDD4L, UBL3, ELL2, SERPINE1, PDLIM5, NFATC1, DKK1, CCL20, CYLD, TXNRD1, STK17A, MAP2K3, TUBB6, TJP2, JAG1, FAM3C, SPTLC2, KYNU, PLK3, TOMM34, TNFAIP6, ETS2, PLAU,
PHLDA2, ATF3, CORO1C, CDC42, JUNB, FOLR1, SMAD3, TNIP1, STX1A, MT1E, NFKBIE, IL11, ISG20, IL4R, NFKBIA, CYP51A1, BIRC3, SOX9, NAMPT, TM4SF1, TFPI, VPS37B, EPHA2, TNFAIP2, IL33R,
KRT14, IGF2BP3, IGHM, ICAM1, TSC22D2, CXCL2, PRNP, BCL10, NMB, NUP98, GBP1, MMP1, MARCKS, NFKB1, GABRP, APOBEC3B, KPNA4, LIF, RIPK2, CLIC4, ZC3H12A, GEM, EGR3, FOSB, CFLAR,
TNFAIP3, IER3, RGCC, LAMC2, GPRC5A, CHIC2, MT1G, CXCL3, TMEM45A, TACSTD2, KRT6B, BMAL2, CCN1, SELE, CDKN2A, ABHD2, DUSP2, CD55, CLTB, NFKB2, SERPINB5, SOX4, PLAUR, CXCL8, GADD45B,
VCAM1, LTB, NPC1, NEDD9, TRIB1, SEC24A, CD9, PPARD, TSC22D1, NUP58, RNF167, CLDN4, PRKCD, EREG, DUSP6, PHLDA1, TNFRSF12A, BCL2A1, IRF1, BTG3, RRP12, GABPB1, S100A2, SFN, ITGAV,
BHLHE40, PPP1R2, GRB10, C3orf52, RND1, CD24, KLHL21, PLOD2, KRT81, MMP7, SLCO4A1, AKAP12, VEGFA, RELB, SLC19A2, STX12, EGR1, FOSL1, TICAM1, DUSP5, EHD1, LRP10, AREG, MCL1, PTX3,
GPR137B, PTN, KLF6, PMEPA1, CXCL1, TUBB2A, BIRC2, SOD2, KRT17, BTG1, TIAM1, EMP1, F2RL1, PPP1R15A, SMURF1, PRR7, ATP13A3, ATP1B1, MAFF, UGCG, F3, SPAG9, S100A7

Decreased expression (55):
ADI1, AMIGO2, APPBP2, ARMCX2, C14orf132, CACNA2D2, CASP6, CBR4, CBS, CEBPA, CES2, CLDN10, DENND1B, DHRS2, DMD, DOK5, EHD3, ERBB3, ERBB4, FABP1, FBXO9, FEZ1, FGFR3, FLRT2, GNAQ,
GRHPR, HEPH, IARS2, IDH1, IFITM1, ITM2A, KCTD12, LGR5, NDN, NID2, NQO2, NR2F6, PAPSS2, PPP1R3C, PRAME, PRUNE2, PSPH, PXDN, SLC1A1, SORBS3, SORL1, SOX11, TF, TNNT1, TNS1,
TPM2, TSEN2, VCAN, WFS1, ZNF423

Set: BRD-K91145395_-666_HEPG2_6.0_h_10.0_um
